# Rucinol

Organism: Homo sapiens
Source: Enrichr library LINCS L1000 Chem Pert Consensus Sigs
Set type: genes differentially expressed after treatment with a drug or compound
Resource: https://maayanlab.cloud/sigcom-lincs/#/Download

Up-regulated or higher (240):
SLC2A5, RNF167, CLDN7, IL6R, ERAP2, AQP1, KIAA0040, SLC2A3, S100A7, IGFBP2, KLK11, C1QBP, DSG3, CHRDL1, CHMP6, SULT1A2, FGFBP1, KRT19, GTPBP8, PIP, CD200, DCXR, HAT1, CXCL12, RGS10,
PALLD, GINS2, LPAR6, QPRT, ENDOD1, SERPINB6, CLDN10, CRELD2, MEF2C, TIAM1, SLC22A5, S100A14, NDFIP1, SMC1A, IFRD2, GOLIM4, ATG3, LIG1, CCN1, CH25H, KRT5, SLC5A6, SERPINA1, GLUL, PRR4,
FCGRT, F13A1, GNG10, LAMP3, PROM1, FXYD3, OLFML3, VCAN, NUDT9, RAB17, CRYBG1, MMP10, AMACR, DDB2, CLCN3, SLC15A2, SCD, MT1G, HELLS, FKBP14, KLK10, BACE2, F2RL1, ZBED2, RAD23B,
CXCL14, BAALC, CDC25A, RUBCNL, PGAM1, HIP1, TNFSF10, LRIF1, PTPRZ1, TRAPPC3, MS4A6A, HOXC6, PPT1, IFIT1, LMO2, CTTN, ODAM, EDN3, FABP7, S100A8, HSPA1A, MAOA, CAPRIN1, MRFAP1L1, IL6ST,
ACVR1B, STATH, AGPS, LSM5, EFNA1, SLC1A1, PCLAF, LMNB1, RBP1, PARM1, EMX2, IL17RB, RRAGD, EIF4A3, CAPN1, MGP, RAMP1, ATP5MC3, SHCBP1, SCRG1, SORD, RNASE6, FKBP5, ACTA2, HSPD1,
STXBP2, PRRG4, IL1RN, LYPD1, SP100, FAIM, FBXO11, SLA, NUSAP1, MUC4, DLX2, CLCA4, IPO7, ARID5B, DUSP6, HMGB2, AK4, HADH, GOLM1, EIF2S3, PRKACB, NRGN, SPINK5, CD93, BBX,
HSD17B7, SATB1, CCNE2, ZNF274, ADD3, MTTP, MICB, TNC, GNG7, HAUS4, CDC20, INPP5F, NAB1, MSMO1, PLEKHB1, SULT1A1, HOXD11, ARRB2, S100A9, PRPF4, PLA2G2A, NIP7, PLVAP, OXA1L, CRABP2,
ACAT2, SDF2L1, KIF5C, KRT13, TSPAN1, RAPGEF5, IFI16, EXOSC4, HSPE1, TBL1XR1, BCL3, MCUR1, SPOP, SPRR3, AQP3, ALDH1A3, STOM, AOC1, JPT1, SPRR1B, PRSS21, SPARCL1, IFT25, ESR1, RAB14,
CRIP1, OLFM1, SPRR2B, HCK, ACKR3, CRK, PHKG2, SFN, PRUNE2, CASP10, MEIS1, GREB1, PLCB1, FCER1G, ZNF165, ELP4, CARMIL1, YWHAE, CDKN1B, LAPTM5, SORL1, PADI2, IL32, CDKN2A, FAM107A,
RALA, SP110, SELENOW, VAMP8, PPDPF, TCFL5, ISG15, KRT15, EBP, S100A2, BANK1, CORO1A, CLCA2, GPM6B, SPRR1A

Down-regulated or lower (244):
ABCC5, ACADVL, ACO1, ACSL1, ADARB1, ADH1B, ADIPOQ, AKR1B1, AKR1C1, AKR1C2, AKR1C3, AMIGO2, ANKRD27, ANXA13, ANXA3, AOC3, APOC1, ARNT2, ASNS, ATG4B, ATP2B1, ATP8A1, AZI2, BCAP31, BDNF,
BEX1, BEX3, BICC1, BTBD3, C7, CACNA2D2, CASP3, CAV2, CCDC86, CCSER2, CD40, CD44, CD52, CD8A, CDO1, CENPB, CHAC1, CHGB, CHIT1, CHST2, CIDEA, CLGN, COL16A1, COL1A2, CPB1,
CPM, CPS1, CRIM1, CSK, CTSA, CXCL10, CXCL11, CXCL2, CXCL3, CXCL5, CXCL9, DAPK1, DCLK1, DCN, DDX3Y, DEPP1, DLD, DMXL2, DNAJA3, DNM1L, DOCK9, DUSP2, DYNLT3, EIF1AY, ELOVL4,
EPB41L3, EPS8, EREG, EXT1, F3, FADS3, FGA, FGB, FGF13, FGG, FLRT3, FMO2, FN1, FOXF1, FXYD5, GATA2, GBP1, GCH1, GDPD5, GNG11, GPR137B, GSAP, GTPBP4, GZMA, GZMH,
HBD, HLA-DQA1, HSPB6, HSPB7, HTR3A, ID1, IGFBP3, IL20RA, INA, INSL4, IPO13, ITGB1, ITGB1BP1, JAG1, KANK1, KCNK3, KDM5D, KRT7, KRT81, KYNU, LAMB1, LDOC1, LEP, LGR4, LGR5,
LIMCH1, LONP1, LPAR2, LUM, LXN, MAGED1, MAMLD1, MAP3K5, MAP3K7CL, MAP4K3, ME3, MET, MFGE8, MGLL, MID1, MME, MMP19, MMP2, MOSPD1, MTCL1, NAV3, NEFH, NELL2, NFASC, NID2,
NIT1, NR3C1, NRIP1, NRP1, NTS, NVL, P2RY14, P4HTM, PAFAH1B1, PARD3, PCK2, PCNA, PDE10A, PDE4DIP, PDGFD, PDZD8, PEG10, PFKL, PGBD5, PHACTR2, PHYH, PIP4K2A, PLAAT3, PLCB4, PLD3,
PLEKHA5, PLIN1, PLIN2, PLXNC1, PPARG, PPP1R1A, PRKCZ, PSG5, PTCH1, PTGDS, PTN, PTPRM, QPCT, QSOX1, RFNG, RHOBTB1, RHOF, RIN2, RND3, RPS4Y1, RRBP1, RTN2, S100P, SCG5, SEMA3C,
SERPINA5, SIK1, SLAMF7, SLC23A2, SLC7A1, SLC7A5, SLCO1B3, SLCO4A1, SLIT2, SMAD7, SNAP25, SOCS2, SPON2, SPP1, SRC, SRGN, STK10, STMN2, SULT1C2, TBL1X, TCTA, TENT4A, TFPI2, TGM2, THSD7A,
TIMM17B, TIMP1, TLR4, TMEM147, TMPRSS3, TNFRSF11B, TNS3, TOX3, TSPYL5, UBR4, UCHL1, UGP2, ULK1, USP9Y, VLDLR, WASHC4, YME1L1, ZNF302, ZNF91
